Gene set: LJP006 PC3 24H-WYE-125132-0.12
Species: Homo sapiens
Database: Enrichr library LINCS L1000 Chem Pert
Set type: genes differentially expressed after treatment with a drug or compound
Resource: https://clue.io/

Up-regulated or higher (144):
CCN2 ANGPT1 TM4SF1 RND3 KRT7 RAB13 BHLHE41 LPAR1 H2BC8 SOX4 GPR137B SQSTM1 CIRBP NOP53 TRAPPC6A TGFBR2 THBS1 FN1 SMAD3 ATP9A TPP1 ALDH1A3 PXDN PROM1 BAZ2B
LOC100506168 C5AR1 PDK4 RBKS MVP VAT1 JUP FABP4 LETMD1 GPX4 HLA-DPA1 TSC22D1 SH3YL1 KLF5 MAP7 KCNN4 ELL2 PRAF2 KLF9 CLIC5 PLAAT3 EMP1 LAMP1 SGK1 CCNG2
CUTA ADIRF CCN1 IGFBP7 SLC2A10 ADAMTS1 LY75 FXR1 MARCHF6 SLC1A1 CEACAM6 CDK5RAP3 SLC27A2 CDKN1B EGFR SELENOP HBP1 EIF4A2 MAOA NEAT1 SERPINE1 DOCK9 CD55 SERINC3 SERINC1
ATP8A1 GPX3 TNFRSF21 TBX3 IRS2 CCNL2 LXN ITGAV PRSS23 SNHG32 EFNB2 PLCB4 ARID5B AGR2 PAWR GPNMB OSBPL3 CDK19 MET IGBP1 PILRB PIK3C2B CTSA GSN ABCG1
GADD45B ST6GALNAC5 CCL18 GABARAPL1 SAT1 MAFF CITED2 C1QB MCOLN1 AGTR1 TIMP3 TRA2A TXNIP H2BC5 H2AC6 OSBPL1A FOLR1 HMGA2 P4HTM AMOTL2 CTSH SLC38A2 KRT19 PPL UGCG
PTGS2 ETHE1 DUSP4 LEPR RSRP1 NET1 DST DHRS3 CRIM1 RARRES1 N4BP2L2 LAMC2 DAB2 HSD17B11 SATB1 IGF1R NNMT RNASE1 IFITM1

Down-regulated or lower (75):
SCARB1 CSTA CEBPG H2AZ1 STRA13 CDC6 CCL20 TRIB3 GINS1 STK10 ORC1 RRM2 CDK2 TF FASN TMEM158 VDAC3 AK4 PMAIP1 INSIG1 DHRS2 ARG2 DBF4 PRKCA ICMT
H4C3 MYBL2 FADS1 COTL1 PLAAT1 MCM10 ELOVL6 SQLE CA12 APOH DDIT4 MCM4 PPP1R3C DBI THAP11 SNRNP25 APOB GINS2 SERPIND1 MRTO4 ENO1 SCD BNIP3 POLR3K FEN1
KCTD12 PEG10 GAD1 EMP3 TIGAR SUB1 RAD51C CXCR4 FADS2 PLOD2 HSPA14 POLE2 CDC25A NOTCH2 ALDOC AFP PIK3R3 MSX1 AMBP ACAT2 TUBG1 EIF5A PBK MATN2 ALB
